LJP006 BT20 3H-AZD-8055-0.37
Homo sapiens, Enrichr library LINCS L1000 Chem Pert

Set type: genes differentially expressed after treatment with a drug or compound
Resource: https://clue.io/

Up-regulated or higher (27):
MAP7, EGR1, BCL6, CDKN1B, PDLIM5, TPPP3, CAST, TNFSF10, IL6ST, LTF, SERPINA3, HBP1, DEPP1, CD9, MAOB, KDM3A, GDF15, CHIC2, GRB7, TMT1A, TACSTD2, PPBP, ITPR2, LTBP1, NR2F1,
TSC22D1, MT1M

Down-regulated or lower (19):
LGALS4, AOC1, DDIT4, TIMM9, FABP1, PRKCB, DEGS1, CXCL14, ITM2A, TNNC1, FLRT2, HNRNPC, ETV5, ADAMDEC1, PLAC8, PSMB8, GCNT3, DPT, PTGIS
